Organism: Homo sapiens
Source: CM4AI KOLF21J CRISPRi Gene Perturbation Atlas, Harmonizome

Up-regulated genes (267):
RTN4RL1, F2RL2, PAX5, PCDHB1, CD86, CACHD1, CHST5, CRYGB, TMEM132C, KCNJ15, C15orf62, OTOF, RNF151, ANKRD62, OR52P1, GLYAT, ADORA1, DDI1, FCRL5, TMEM44, NIPAL3, IBSP, GOLGA8N, ARHGAP40, XAF1,
RNF148, TWIST1, ISM2, TMEM132D, TTC7A, CIMIP2B, TBXT, TOMT, OR52N1, PHYHIPL, TSGA13, SLC14A1, CD177, CALML6, OR2F1, PALD1, RFX2, MNAT1, BORCS5, SOS1, SMIM13, TMEM86B, PCP4L1, LIPJ, MPP3,
ASS1, SLC23A3, IL9R, CYP1A1, ASGR2, CDH26, RNF169, CRH, ATOH8, VGLL2, TRIM50, SOCS6, OR1C1, TM4SF19, MAB21L2, GBP4, CMKLR2, HRCT1, MSMP, MR1, ILF3, ARHGAP21, DUSP9, NTRK1, CDH8,
KCNJ4, SLC2A8, SATB1, TMPRSS3, RPL7A, PYY, PDE6C, BTBD19, HRC, CYP2J2, MSC, TSPAN8, GLS, EPX, SMOC1, FOXD1, DKK1, DISP2, EXOC6, C8B, DPP3, FAM177B, CD27, GNAT2, GNRH1,
GJB4, EFNB2, ZDHHC16, POMC, CAMK1G, POLG2, IL1R2, RAB40C, UROC1, C5AR2, PAPOLB, NLRP9, MAP1LC3C, ASPA, C2CD4C, EMB, GABRE, RGS8, C17orf107, C20orf204, PRSS55, NUTM2G, SIK1, SPMIP1, CCDC195,
CFAP184, GOLGA2, CCDC87, SPDYE8, HNRNPLL, ELMO3, SPX, DNAJC22, WASHC3, PCDH12, ZNF517, ZNF831, ADIPOR2, CTXND1, GALNT5, VWF, TNFSF18, ESYT2, LBP, KLHL41, CACNA1F, SLC15A5, PPCS, SYNE3, BATF2,
CAV3, TLR7, MIA, ZNF333, CHST14, CRIP1, PYM1, LPO, USP21, CATSPERZ, NCKAP1L, SYPL1, GPR149, ZAR1L, GREB1, SETD9, LOC124902694, TRPM8, NPFF, MYOM3, TGM1, TOGARAM1, TNFRSF6B, VENTX, SOX17,
BTK, CRHBP, SPATA13, SPDYE6, TGM2, PEF1, ZNF835, TTC29, SELENOK, MAMLD1, MS4A4A, RBM18, GCOM1, CHD1, SERPINB8, ZNF212, CFAP73, NAP1L5, AGTRAP, KIAA1671, SLC9A7, GJA10, ZNF619, TBX3, ZNF529,
SUN3, INSM1, SOWAHD, WEE2, TRIM8, ADGRG2, LPA, RAP1B, HUS1B, XRN2, UTP25, SLC30A4, UBALD2, SMARCAD1, VANGL2, CACNG6, SLC6A12, RAD51AP2, SLC30A6, LY6G5C, ANGPTL8, CRYBB1, KRT86, CLCNKB, OR56A3,
GJC2, IZUMO1, EXOSC2, SMC4, CDK10, PRG4, ALKBH6, C2orf72, BNC1, LGALS12, GBX1, MUC16, SFPQ, WFDC8, ALX1, TBX1, USP51, AWAT1, OR7A17, ACKR1, GKN2, DGCR6, TTC9B, CDIP1, ZNF789,
FAM209B, CCNO, AFP, TTC21B, IRF8, STKLD1, CA5A, SLC6A1, NR0B1, TMPPE, CYP2W1, TBC1D10C, ATP13A4, KLLN, MRPL27, ITIH2, CYP4A22

Silenced gene: TTC32
